Organism: Homo sapiens
Source: Enrichr library LINCS L1000 Chem Pert
Set type: genes differentially expressed after treatment with a drug or compound
Resource: https://clue.io/

Up-regulated or higher (40):
- COCH (cochlin)
- CAPN10 (calpain 10)
- MAPKBP1 (mitogen-activated protein kinase binding protein 1)
- ATP6V1D (ATPase H+ transporting V1 subunit D)
- SLC25A5 (solute carrier family 25 member 5)
- CYP2A7P1 (cytochrome P450 family 2 subfamily A member 7 pseudogene 1)
- TMEM230 (transmembrane protein 230)
- POU3F2 (POU class 3 homeobox 2)
- ABI2 (abl interactor 2)
- LMF2 (lipase maturation factor 2)
- ZWILCH (zwilch kinetochore protein)
- ZNF512B (zinc finger protein 512B)
- APMAP (adipocyte plasma membrane associated protein)
- CDC14B (cell division cycle 14B)
- CAPG (capping actin protein, gelsolin like)
- ENDOU (endonuclease, poly(U) specific)
- CHML (CHM like Rab escort protein)
- PRKCI (protein kinase C iota)
- SHTN1 (shootin 1)
- C2CD5 (C2 calcium dependent domain containing 5)
- ZWINT (ZW10 interacting kinetochore protein)
- GOLGA2 (golgin A2)
- RBCK1 (RANBP2-type and C3HC4-type zinc finger containing 1)
- BATF (basic leucine zipper ATF-like transcription factor)
- P2RY2 (purinergic receptor P2Y2)
- HLA-DRA (major histocompatibility complex, class II, DR alpha)
- CDC42EP1 (CDC42 effector protein 1)
- ZXDC (ZXD family zinc finger C)
- KDM3A (lysine demethylase 3A)
- TGFB2 (transforming growth factor beta 2)
- P2RY14 (purinergic receptor P2Y14)
- AFF1 (ALF transcription elongation factor 1)
- NOTCH1 (notch receptor 1)
- ZSWIM1 (zinc finger SWIM-type containing 1)
- CDK12 (cyclin dependent kinase 12)
- DSG2 (desmoglein 2)
- NEU2 (neuraminidase 2)
- C10orf95 (chromosome 10 open reading frame 95)
- ZSCAN2 (zinc finger and SCAN domain containing 2)
- LHCGR (luteinizing hormone/choriogonadotropin receptor)

Down-regulated or lower (24):
- AKAP9 (A-kinase anchoring protein 9)
- ALDOB (aldolase, fructose-bisphosphate B)
- ASGR1 (asialoglycoprotein receptor 1)
- ATP6V1D (ATPase H+ transporting V1 subunit D)
- ATXN7L1 (ataxin 7 like 1)
- BLMH (bleomycin hydrolase)
- CASP2 (caspase 2)
- CDC6 (cell division cycle 6)
- CNOT4 (CCR4-NOT transcription complex subunit 4)
- DDOST (dolichyl-diphosphooligosaccharide--protein glycosyltransferase non-catalytic subunit)
- EIF3H (eukaryotic translation initiation factor 3 subunit H)
- GABRG2 (gamma-aminobutyric acid type A receptor subunit gamma2)
- GUCY1A2 (guanylate cyclase 1 soluble subunit alpha 2)
- IARS2 (isoleucyl-tRNA synthetase 2, mitochondrial)
- IL1B (interleukin 1 beta)
- MELK (maternal embryonic leucine zipper kinase)
- NALF2 (NALCN channel auxiliary factor 2)
- PHC1 (polyhomeotic homolog 1)
- PLEKHH3 (pleckstrin homology, MyTH4 and FERM domain containing H3)
- SMC3 (structural maintenance of chromosomes 3)
- SOX11 (SRY-box transcription factor 11)
- TRAM2 (translocation associated membrane protein 2)
- TSPAN3 (tetraspanin 3)
- TUBB6 (tubulin beta 6 class V)

Gene set: CPC014 MCF7 6H-BRD-U04166717-10.0
